Tamoxifen-37.5 uM in DMSO-Rat-Primary rat hepatocytes-1d
Rattus norvegicus, Enrichr library DrugMatrix

Set type: genes differentially expressed in rat or human cells and tissues after a compound
Resource: https://ntp.niehs.nih.gov/drugmatrix/

Up-regulated or higher (276):
Acy1, Adprs, Akr1b15, Alb, Alkbh3, Anpep, Ap1ar, Apoa2, Arfgap3, Arfrp1, Arih1, Arl8a, Arl8b, Armcx3, Atf3, Atg101, Atp5mc1, Atp6ap2, Atp6v0b, Atp6v1c1, Atp6v1f, Atp6v1h, B3galnt1, Bri3, Btbd10,
Btf3, Bzw1, C1qbp, Cad, Casp4, Casp7, Ccdc47, Ccdc86, Ccng1, Cd44, Cd63, Cdc50a, Cdkn1a, Cdv3l1, Chac1, Chchd4, Churc1, Cisd1, Cisd3, Cnn3, Cnppd1, Commd6, Commd8, Cox17, Creld2,
Cstb, Ctsl, Cuta, Cycs, Cyp51, Ddx50, Dennd5a, Dgat2, Dnajb9, Dnase2b, Dnlz, Dnttip2, Dohh, Dot1l, Dsp, Dusp11, Dynll2, Eef1b2, Eif2s1, Eif2s2, Eif3g, Eif3h, Eif4ebp1, Eif5, Erlin1,
Etf1, Fads3, Fam98a, Fbl, Fbxo6, Fkbp11, Fkbp1a, Fmnl3, Fosl1, Fth1, G0s2, Gabarap, Gadd45a, Gar1, Gars1, Gdf15, Gfer, Glmp, Golga4, Gpnmb, Grn, Gspt1, Gsta2, Gstp1, Gtpbp2,
Haus8, Hbs1l, Hip1r, Hmox1, Hspa5, Hspb8, Ifrd1, Ipo7, Isg20l1, Jtb, Kansl2, Kcna2, Klf4, Klf6, Kmt5a, Lamtor1, Lamtor3, Lcn2, Lgals3, Lmbrd1, LOC100912041, Lrrfip2, Lsm14a, Lsm5, Ltv1,
Lyar, Lypla2, Maml3, Manf, Map2k1, Mapk6, Mat2b, Mgmt, Mrpl53, Mrpl9, Mrps18b, Mrto4, Msmo1, Mthfd2, Naxd, Nifk, Ninj1, Nit1, Nme2, Nme6, Nop58, Npc2, Npm1, Nr0b2, Nsa2,
Ntmt1, Nupr1, Nxt1, Odc1, Osbp, Oser1, P2ry2, Pacc1, Paox, Pcbp1, Pdcd2, Pdcd6, Pdrg1, Pelo, Pgam1, Pip4p1, Pitrm1, Plpp5, Pmm2, Pmvk, Pole4, Polr1h, Ppa1, Prpf39, Psat1,
Psma5, Psma6, Psmd4, Psph, Pttg1ip, Pum3, Rab11fip5, Rab5if, Rab6a, Rad23b, Ran, Rbis, Rbm3, Rbm8a, RGD1563521, RGD1565157, Rheb, Rhog, Rnasek, Rnh1, Rnps1, Rpf2, Rpl10a, Rpl12, Rpl23,
Rpl29, Rpl32, Rpl6, Rps10, Rps11, Rps15, Rps17, Rps19, Rps3a, Rps6, Rps8, Rsad2, Sars1, Sc5d, Sdf2l1, Secisbp2l, Serpina3c, Slc17a5, Slc20a1, Slc25a33, Slc3a2, Slc7a5, Smim14, Snrnp27, Srxn1,
Ssx2ip, Stbd1, Stk10, Stmn1, Taldo1, Tarbp2, Tbca, Tceal9, Tecpr1, Timcc, Timm10, Timm13, Tmem11, Tmem256, Tnfrsf12a, Tollip, Tprg1l, Trappc5, Trim35, Tsc22d2, Ttc1, Ttn, Txn1, Txnl4b, Uap1l1,
Ube2b, Ube2f, Ube2j1, Ube2z, Ubqln1, Uqcc2, Use1, Usp18, Vdac2, Vdac3, Wars1, Wbp2, Wdfy1, Wdr12, Yae1, Yars1, Ybx1, Ybx3, Yipf5, Yju2b, Ypel3, Zfand2b, Zfp330, Zfp36l2, Zfp598,
Zwint

Down-regulated or lower (324):
Abcb6, Acaa2, Acadl, Acadvl, Acta1, Adi1, Adora3, Adtrp, Auh, Agrn, Ak3, Akr1a1, Akr1c14, Akr1d1, Akr7a3, Alad, Alcam, Aldh3a2, Anapc5, Anp32a, Anxa5, Ap3m1, Apoa1, Apoc1, Apoe,
Arf4, Arhgap8, Arl6ip5, Armc10, Asgr1, Atp5f1a, Atp5f1c, Atp5f1d, Atp5mc3, Atp5mf, Avpr1a, Baat, Babam2, Bcap31, Bkgd, Bmp1, Bnip3l, Bsg, Btbd2, C13h1orf115, C3, C4bpa, C4bpb, C9, Ca3,
Calm2, Calm3, Canx, Cav1, Ccl2, Ccn2, Cd1d1, Cd276, Cdh1, Cdh17, Cdipt, Cfi, Cidea, Cideb, Cldn3, Clu, Cmpk1, Cnn2, Cnp, Col18a1, Comt, Cops9, Copz1, Cp, Cpb2,
Cpn1, Cpne3, Cr1l, Crot, Crym, Csrp1, Ctsc, Cxcl1, Cxcl16, Cxcl9, Cxxc5, Cyb5a, Cyp2c22, Cyp4f6, Decr1, Dhrs1, Dnpep, Dpp4, Dram2, Dstn, Dynll1, Ebpl, Echdc2, Eci3, Ehd1,
Eif4a1, Enpp3, Ephx1, Esd, F10, F5, Fcgrt, Fetub, Fgb, Flna, G3bp2, Galnt2, Gamt, Gbe1, Gc, Gclc, Gda, Gldc, Glul, Glyatl2, Gnb1, Gpm6a, Gstm1, Gsta3, Gstt3, Gusb,
Gypc, Hadh, Havcr1, Hmga2, Hmgn1, Hmgn3, Hnrnpa1, Hnrnpk, Hnrnpm, Hp, Hprt1, Hrg, Hsbp1, Hsd17b6, Hspa8, Ibsp, Ilk, Inhbe, Irf1, Itgb1, Itih3, Itm2c, Jun, Kdelr1, Khk,
Pnp, Lamp2, Lcat, Ldha, Ldhal1, Ldhd, Lhpp, LOC100125365, LOC100910973, LOC120101643, LOC685548, Lsr, Lurap1l, Mag, Mal2, Maob, Marcksl1, Mfge8, Mgat1, Mgst1, Mif, Mpc1, Mpnd, Mrfap1, Msrb1,
Mtarc2, Mterf4, Mxd4, Myadm, Myh9, Naxe, Ndufb10, Nedd4, Net1, Nfe2l2, Nipsnap1, Nipsnap3a, Nlgn2, Nme3, Nnt, Nrep, Nsdhl, Orm1, Ostf1, P4hb, Pabir1, Pah, Palm2akap2, Pawr, Pbld1,
Pdlim1, Pdlim5, Pecr, Perp, Pgk1, Pgrmc1, Pigr, Pkdcc, Pkig, Pkp2, Plaat3, Plbd2, Plcg1, Plrg1, Pon1, Pon2, Popdc2, Ppfibp1, Prdx1, Prdx2, Prelid1, Proc, Psma1, Psmb10, Psme1,
Psme2, Ptgr1, Pyroxd2, Rarres2, Rbbp7, Rbp1, Rexo2, RGD1564906, Rhoc, Rnase4, Rnf10, Rnf128, Rnf5, Rnls, Rnpep, Rpl10, Rpl39, Rps20, S100a16, Selenbp1, Selenof, Selenop, Selenow, Septin2, Serpina10,
Serpina3m, Serpina3n, Serpinb9, Serping1, Sert1, Sfpq, Sft2d2, Sh3bgr, Slc22a18, Slc25a3, Slc39a4, Slc40a1, Slc4a4, Smad5, Snx3, Sod1, Sod2, Sorbs2, Sox4, Spp2, Sptbn1, Sqor, Srd5a1, Srsf11, Srsf5,
St3gal6, Stap2, Stard10, Stat3, Sult1a1, Sypl1, Tacr1, Tagln, Tagln2, Tardbp, Tcea3, Tceal8, Tcp1, Tes, Tfrc, Tgm2, Tm4sf4, Tm9sf2, Tmem14c, Tmem176a, Tmem205, Tmem223, Tmem50a, Tnip1, Tpt1,
Trak2, Tram1, Tsc22d1, Tsen34, Tspan3, Tst, Ttyh3, Tuba1b, Tubb4b, Tubb5, Ubl3, Ugdh, UGT1A6, Ugt2b15, Upb1, Uqcrh, Urah, Urod, Vmp1, Vtn, Wdr1, Wfdc2, Zfp36l1
